Organism: Homo sapiens
Source: Enrichr library LINCS L1000 Chem Pert
Set type: genes differentially expressed after treatment with a drug or compound
Resource: https://clue.io/

Up-regulated or higher (14):
- ABCC3 (ATP binding cassette subfamily C member 3)
- ABCC6 (ATP binding cassette subfamily C member 6)
- APPBP2 (amyloid beta precursor protein binding protein 2)
- AQP1 (aquaporin 1 (Colton blood group))
- ATP5F1E (ATP synthase F1 subunit epsilon)
- ATXN7L1 (ataxin 7 like 1)
- B4GALT4 (beta-1,4-galactosyltransferase 4)
- BAHD1 (bromo adjacent homology domain containing 1)
- CDKN2D (cyclin dependent kinase inhibitor 2D)
- COPZ2 (coat protein complex I subunit zeta 2)
- ERBB3 (erb-b2 receptor tyrosine kinase 3)
- ITGB3 (integrin subunit beta 3)
- LMF2 (lipase maturation factor 2)
- PGRMC1 (progesterone receptor membrane component 1)

Down-regulated or lower (48):
ABR AFF1 ALDH7A1 ALG12 ANK2 APOA1 ARHGAP19 ARHGAP22 ATP1B1 BRD3OS CALHM2 CAPG CCDC15 CD164 DKK3 DNMT1 ENDOU IL1R1 IQGAP1 ITGB1BP1 ITGB4 ITPR1 KCNQ3 KIF17 LAMA2
MTCL1 NAV2 NEU2 NPAS2 NPEPL1 NQO2 NR2E3 NRIP3 NRTN P2RY2 PPP1R14B PPP2R5D PVALB PVR REEP4 RPA1 RREB1 SFRP1 TAF6 TBC1D1 TEAD3 XK YME1L1

Set: CPC008 A375 6H-BRD-K32827536-10.0
